Gene list: PARP2
Species: Homo sapiens
Database: Harmonizome dataset CM4AI KOLF21J CRISPRi Gene Perturbation Atlas
Description: poly (ADP-ribose) polymerase 2. This gene encodes poly(ADP-ribosyl)transferase-like 2 protein, which contains a catalytic domain and is capable of catalyzing a poly(ADP-ribosyl)ation reaction. This protein has a catalytic domain which is homologous to that of poly (ADP-ribosyl) transferase, but lacks an N-terminal DNA binding domain which activates the C-terminal catalytic domain of poly (ADP-ribosyl) transferase. The basic residues within the N-terminal region of this protein may bear potential DNA-binding properties, and may be involved in the nuclear and/or nucleolar targeting of the protein. Two alternatively spliced transcript variants encoding distinct isoforms have been found. [provided by RefSeq, Jul 2008] (NCBI Entrez Gene Database, 10038)
Set type: gene perturbation
Association: gene-gene perturbation associations by differential expression of gene A following perturbation of gene B
Measurement: gene expression by RNA-seq

Increased expression (276):
MBLAC1, SLC23A3, TNIP3, TRIM74, DEFB106B, BAAT, F7, ELK4, KHDC3L, KCNE1, CPB1, TTLL2, C8orf74, MYOM3, ADH1A, ZNF467, HGF, SLC4A9, SIRPB1, PDZD9, NME8, PROB1, WT1, GJB5, GJB3,
KSR1, FOLR2, OC90, LGI1, GPAT2, CFAP53, TDO2, CYP4A22, STAP1, IL23R, NR2F2, GRM6, KRTAP13-4, PSD2, DCST1, CD226, SERTM1, ITIH6, SPINK14, GNRHR, HBZ, B3GNT6, ATOH7, DIO1, GRIN2C,
CAPS, PBOV1, TMC8, TMC2, KLLN, NLRP9, SPMIP2, FMO1, SLC2A2, APOBEC3H, PROZ, ASB9, SAXO5, TTR, DOK7, NGEF, ZNF705A, CSAG1, SYT15, KRT83, AANAT, CIMIP2C, LOC124906010, MDFIC2, H3C3,
EZHIP, NFILZ, ATP5MGL, JAML, H1-6, SQOR, ERVW-1, UNC93A, TAS1R1, OPN5, TAS2R5, KLHL34, SRL, GJA4, TMPRSS11F, INHBA, SLC6A1, SLC6A3, SIGLECL1, SERPINA11, PGAM4, OR2A42, TBX20, ATP13A4, GJD4,
NPFF, SLC12A3, BARHL1, LYLDT1, TLR4, IL6, RPL15, FAM43B, NXPE2, PCDHB11, FOXD1, OR1A1, AOC1, CALML6, SLC6A17, CDH17, GRIN1, LCNL1, CEBPE, EFCAB9, UBQLNL, SYNE3, IGIP, LRCOL1, VAX2,
SLFN12L, SLC6A20, TSPAN32, BARHL2, PLA2G4E, INCA1, TMEM31, ALAS2, BTNL9, SIGLEC16, HTR1B, SNX31, GTF2A1L, DRD4, SHISA8, IL40, CHI3L2, COL6A5, GRIN3A, HK3, CREG2, AKNAD1, ARR3, QNG1, PCP2,
NT5DC4, RBM20, PRR35, CH25H, TMEM207, CYP26B1, ITGAM, EIF3CL, C4BPA, LY6G5C, SERPINB8, KCNH3, ANGPTL3, APOL3, CYP4Z1, KCNA1, ST18, ADRA1B, ALPP, ZNF831, C22orf31, MSANTD1, UNC5B, PPP1R3G, RUFY4,
SDSL, MT1M, MAPK8IP2, PFN4, AOC3, TCAP, IHH, NCR3, VAV1, NUTM2B, RTCA, GP1BA, IFI6, ABI1, RPL13, RPS7, SLC37A4, TRIML2, SETBP1, PAICS, PHYKPL, RPSA, ERI1, NEK6, ERLIN2,
CALCOCO1, CEP162, RBL2, TMEM243, CTSO, ELFN1, CDC45, METTL9, RNF19A, PMM1, STIP1, JAM3, BABAM2, NACA, PPP1R14A, TMEM238, RPL8, SPAAR, CMTM7, U2AF1, RBM47, ACD, PRDX3, DCC, FABP5,
PGRMC1, STK36, NR2F6, SYMPK, TEX30, SLC25A3, NAP1L3, MTO1, CDKN2AIP, INAVA, IFI35, TRIM58, CD248, LINC02798, RACK1, ZNF529, LRP1, PHLDA1, CDKN3, PKM, SHB, RPL7, RBP1, TCN2, SYCP2L,
GMIP, AAAS, CHPF, LRRFIP2, RPS4X, POLR1E, DNAJB11, KCNK1, GPATCH11, MRPL28, GABPB2, SRP19, MRPS2, SRSF9, ARMC10, TOPORS, ZNF778, UNC50, NT5C, SLC25A5, ATG16L1, LANCL2, TMEM260, C9orf72, EXOSC2,
CCDC34

Decreased expression (137):
- PTCH2 (patched 2)
- HSPBP1 (HSPA (Hsp70) binding protein 1)
- ZNF610 (zinc finger protein 610)
- KCNH1 (potassium voltage-gated channel subfamily H member 1)
- ARID5B (AT-rich interaction domain 5B)
- FGF16 (fibroblast growth factor 16)
- HLA-G (major histocompatibility complex, class I, G)
- RXFP2 (relaxin family peptide receptor 2)
- IAPP (islet amyloid polypeptide)
- GPR162 (G protein-coupled receptor 162)
- CPO (carboxypeptidase O)
- WAS (WASP actin nucleation promoting factor)
- TMEM196 (transmembrane protein 196)
- RSPH14 (radial spoke head 14 homolog)
- SP100 (SP100 nuclear body protein)
- TMEM88 (transmembrane protein 88)
- CYP2J2 (cytochrome P450 family 2 subfamily J member 2)
- NAT16 (N-acetyltransferase 16 (putative))
- AKR1D1 (aldo-keto reductase family 1 member D1)
- AZU1 (azurocidin 1)
- SHBG (sex hormone binding globulin)
- STAB1 (stabilin 1)
- SIX3 (SIX homeobox 3)
- NPIPB15 (nuclear pore complex interacting protein family member B15)
- IZUMO1 (izumo sperm-oocyte fusion 1)
- CIMAP2 (ciliary microtubule associated protein 2)
- CCNA1 (cyclin A1)
- MEIS1 (Meis homeobox 1)
- SPDYE6 (speedy/RINGO cell cycle regulator family member E6)
- CES3 (carboxylesterase 3)
- SMIM45 (small integral membrane protein 45)
- GDPD4 (glycerophosphodiester phosphodiesterase domain containing 4)
- MUCL3 (mucin like 3)
- HOGA1 (4-hydroxy-2-oxoglutarate aldolase 1)
- MINAR2 (membrane integral NOTCH2 associated receptor 2)
- CXCL2 (C-X-C motif chemokine ligand 2)
- NMD3 (NMD3 ribosome export adaptor)
- PARP2 (poly(ADP-ribose) polymerase 2)
- MMAA (metabolism of cobalamin associated A)
- KCTD1 (potassium channel tetramerization domain containing 1)
- H1-2 (H1.2 linker histone, cluster member)
- ADCY8 (adenylate cyclase 8)
- LRRC37A2 (leucine rich repeat containing 37 member A2)
- BCAR3 (BCAR3 adaptor protein, NSP family member)
- NR1H3 (nuclear receptor subfamily 1 group H member 3)
- PIK3C3 (phosphatidylinositol 3-kinase catalytic subunit type 3)
- ATP4A (ATPase H+/K+ transporting subunit alpha)
- LRRIQ1 (leucine rich repeats and IQ motif containing 1)
- KIF15 (kinesin family member 15)
- FGF8 (fibroblast growth factor 8)
- FOXL2 (forkhead box L2)
- TTPA (alpha tocopherol transfer protein)
- CUL9 (cullin 9)
- RAB12 (RAB12, member RAS oncogene family)
- ATP2B4 (ATPase plasma membrane Ca2+ transporting 4)
- PPRC1 (PPARG related coactivator 1)
- ZNF608 (zinc finger protein 608)
- TRAM1L1 (translocation associated membrane protein 1 like 1)
- MPPED1 (metallophosphoesterase domain containing 1)
- CNR1 (cannabinoid receptor 1)
- SLC26A2 (solute carrier family 26 member 2)
- ZNF430 (zinc finger protein 430)
- MLLT10 (MLLT10 histone lysine methyltransferase DOT1L cofactor)
- STAT4 (signal transducer and activator of transcription 4)
- SIK3 (SIK family kinase 3)
- ANAPC13 (anaphase promoting complex subunit 13)
- HSPA9 (heat shock protein family A (Hsp70) member 9)
- FAM222B (family with sequence similarity 222 member B)
- PRNP (prion protein (Kanno blood group))
- ZBED4 (zinc finger BED-type containing 4)
- KLHL8 (kelch like family member 8)
- MELK (maternal embryonic leucine zipper kinase)
- MESD (mesoderm development LRP chaperone)
- RAB40B (RAB40B, member RAS oncogene family)
- RGMA (repulsive guidance molecule BMP co-receptor a)
- RSRP1 (arginine and serine rich protein 1)
- TNFRSF11B (TNF receptor superfamily member 11b)
- ATXN7L2 (ataxin 7 like 2)
- WDR41 (WD repeat domain 41)
- AKAP11 (A-kinase anchoring protein 11)
- CEP120 (centrosomal protein 120)
- PTBP3 (polypyrimidine tract binding protein 3)
- KCNH8 (potassium voltage-gated channel subfamily H member 8)
- ADAMTS12 (ADAM metallopeptidase with thrombospondin type 1 motif 12)
- RWDD3 (RWD domain containing 3)
- YWHAG (tyrosine 3-monooxygenase/tryptophan 5-monooxygenase activation protein gamma)
- DPYSL5 (dihydropyrimidinase like 5)
- TBC1D22B (TBC1 domain family member 22B)
- WDR5B (WD repeat domain 5B)
- SPRYD3 (SPRY domain containing 3)
- LINGO3 (leucine rich repeat and Ig domain containing 3)
- C1QTNF6 (C1q and TNF related 6)
- BRF2 (BRF2 general transcription factor IIIB subunit)
- SLC25A42 (solute carrier family 25 member 42)
- PDXDC1 (pyridoxal dependent decarboxylase domain containing 1)
- CILK1 (ciliogenesis associated kinase 1)
- SH3RF1 (SH3 domain containing ring finger 1)
- DMC1 (DNA meiotic recombinase 1)
- IFFO1 (intermediate filament family orphan 1)
- SIPA1L3 (signal induced proliferation associated 1 like 3)
- CWC27 (CWC27 spliceosome associated cyclophilin)
- NEK1 (NIMA related kinase 1)
- CYP51A1 (cytochrome P450 family 51 subfamily A member 1)
- FAM186B (family with sequence similarity 186 member B)
- ZKSCAN5 (zinc finger with KRAB and SCAN domains 5)
- MYORG (myogenesis regulating glycosidase)
- PNPLA2 (patatin like domain 2, triacylglycerol lipase)
- MAP3K7 (mitogen-activated protein kinase kinase kinase 7)
- PHC1 (polyhomeotic homolog 1)
- DLG3 (discs large MAGUK scaffold protein 3)
- EIF4G3 (eukaryotic translation initiation factor 4 gamma 3)
- SLC7A11 (solute carrier family 7 member 11)
- SUSD3 (sushi domain containing 3)
- BTBD6 (BTB domain containing 6)
- BMERB1 (bMERB domain containing 1)
- CFAP144 (cilia and flagella associated protein 144)
- CACNB3 (calcium voltage-gated channel auxiliary subunit beta 3)
- SLC49A3 (solute carrier family 49 member 3)
- ASPG (asparaginase)
- TPD52 (tumor protein D52)
- CADM1 (cell adhesion molecule 1)
- DHX15 (DEAH-box helicase 15)
- POLR2A (RNA polymerase II subunit A)
- ZFP82 (ZFP82 zinc finger protein)
- GYG2 (glycogenin 2)
- POFUT3 (protein O-fucosyltransferase 3)
- DGCR6L (DiGeorge syndrome critical region gene 6 like)
- SHANK3 (SH3 and multiple ankyrin repeat domains 3)
- LPAR3 (lysophosphatidic acid receptor 3)
- PYM1 (PYM1 exon junction complex associated factor)
- MCRIP1 (MAPK regulated corepressor interacting protein 1)
- SLC45A1 (solute carrier family 45 member 1)
- MTARC2 (mitochondrial amidoxime reducing component 2)
- SLC22A23 (solute carrier family 22 member 23)
- STARD8 (StAR related lipid transfer domain containing 8)
- EIF2AK3 (eukaryotic translation initiation factor 2 alpha kinase 3)
- DNAJC5 (DnaJ heat shock protein family (Hsp40) member C5)
